CPC006 HA1E 24H-BRD-A31107743-0.09
Homo sapiens, Enrichr library LINCS L1000 Chem Pert

Set type: genes differentially expressed after treatment with a drug or compound
Resource: https://clue.io/

Up-regulated or higher (194):
MVB12B, PCK2, CABP5, ESR2, DSE, ALDH7A1, CCDC144A, BTF3P11, ADCYAP1, DGLUCY, HTR1D, ITGA10, GCM2, ZNF821, GAS7, CBX7, ITGA8, FUS, DCTN5, DNMT3L, ATXN7L1, CASP1, PLCE1, CADM3, PRPH,
GLS, CAV2, APOE, VWA7, CSF2, CCL25, FAM171A1, AKR1C2, CACNG4, KCNH6, EPOR, FOXE1, DCAF10, RTN2, CSHL1, CRTAC1, TMEM39B, ATP2C1, TIGAR, CELSR3, CDK10, GUF1, NR0B2, DCHS2, DCLK1,
FOXC2, HNRNPH2, ZWINT, COLGALT2, WASHC3, HERC6, VAV3, C5, RALBP1, ADH5, ESR1, ITGA2B, UNC93B1, PTK2B, GADD45A, HDAC6, BMP5, GDI2, RPS6, ARID5A, CACNA2D3, CPD, GTSE1, H2AZ2, EN1,
NPM3, GCFC2, OSM, EHD1, UTP25, ARHGAP33, PAX4, CBFA2T3, TCP10L3, ARHGAP35, MRPL19, FNDC3B, CGGBP1, MPIG6B, CDHR1, NPPB, GPD2, DCUN1D4, EIF3A, CALM1, GRM4, AGGF1, BUB1, KIF18A, TGM3,
ATXN10, AK2, FCGR2A, H2AX, CLOCK, GOLGB1, ARHGEF7, FSCN1, ASCC1, DENND2D, CRTAP, NFKB2, PRKD3, FKSG49, FBXL12, HSPH1, ECPAS, VEGFA, CDH3, CDR2L, BAZ2A, CFH, CCT6A, ARHGEF15, APEH,
POLE2, HK1, DDX24, RPA2, KAZN, ADARB2, KDM4B, CHEK2, MAPRE3, ACTN2, TAX1BP1, PRKAG2, CEP250, TRIM13, PCDH1, ANP32A, EZH1, NUP160, ELAC2, STAT3, CACNA1D, SDHAF3, LGALS4, NRG1, HNF4G,
COPS7A, CHRM3, CAMSAP2, ELN, IFNA2, FAM234B, PSG1, CA4, ADAMTS8, HS2ST1, ASRGL1, FRS3, HDGFL3, ALMS1, TPM1, FCAR, DAG1, COL1A1, HINT1, DNAJB1, NR0B1, PLS1, BMP7, ADGRD2, NPM1,
IGHM, ABRAXAS2, GOSR1, COLEC10, CPED1, TKFC, CCP110, CTF1, APOB, EPN2, GLRA2, VIPAS39, CEP83, OXSR1, LHX3, CEP76, CDK1, DHX8, TAPBPL

Down-regulated or lower (315):
AAGAB, AASS, ABCC3, ABCC6, ABCC8, ABCE1, ABCF2, ABI2, ACAA2, ACOX1, ACSBG1, ACTB, ACTR5, ADAM17, ADARB1, ADCK2, ADCY1, ADRB2, ADSL, AFF1, AICDA, AKAP7, AKIRIN2-AS1, AKR1A1, AKR1C1,
AKT1, AKT3, ALDH1A2, ALDH4A1, ALPL, ANAPC5, ANGPT2, ANKRD2, ANXA11, AP1M2, AP4E1, APAF1, API5, APMAP, APPBP2, AQP7, ARHGAP11A, ARHGAP35, ARHGEF16, ARHGEF2, ARHGEF4, ARID5B, ARL3, ARL4D, ARSD,
ASB1, ASB8, ASIC2, ATP5MJ, ATP6V0A1, ATP6V0A2, ATP6V0E1, ATXN2L, BABAM2, BBLN, BBS9, BCL6, BCLAF1, BIN1, BIRC7, BLCAP, BTD, BTF3, C11orf71, C1QB, C2, C2orf68, CACNB1, CACTIN, CALHM2,
CALR, CALU, CAPN10, CAPN3, CAV1, CCDC59, CCL18, CCL5, CCL8, CCNC, CD28, CD36, CD47, CD52, CD6, CD63, CD7, CDC14A, CDC14B, CDC16, CDC20, CDC25A, CDC27, CDC42BPA, CDC42EP1,
CDC42EP4, CDH2, CDKL5, CDKN2D, CEBPB, CEP170, CEP68, CEP85, CES3, CFLAR, CHD7, CHD8, CHEK1, CHIC2, CHML, CHRM5, CHRNA4, CILP, CIZ1, CLCN4, CLN3, CLN8, CLTCL1, CLU, CNTLN,
COA1, COL10A1, COL19A1, COMMD8, COPE, COPS8, COPZ1, COPZ2, COX7C, CPA2, CPLANE1, CPNE6, CRK, CRYBB1, CRYZ, CSAD, CSNK1G2, CSPG5, CTDP1, CTRL, CTTN, CYB561, CYP2A6, CYTL1, DAG1,
DAXX, DBI, DDAH1, DDO, DDX3X, DEGS1, DHRS12, DIDO1, DLG4, DNAH6, DNAJC22, DNM1, DNPH1, DOK4, DOP1A, DPY19L2P2, DPYD, DRAM1, DRD1, DTX2, DUSP22, DUSP3, EEF1D, EFR3B, EGFR,
EHD4, EHMT1, ELOC, EML3, ENPP1, ENSA, EPHB1, ESRRA, F7, FAM13A, FDFT1, FGA, FGFR4, FH, FLAD1, FNDC4, FOXN2, FSHB, FTSJ1, FXYD7, GALE, GBE1, GET1, GFI1B, GM2A,
GMFB, GML, GMNN, GORASP2, GPR137, GPR88, GRK4, GRM1, GRN, GTF2A1, GTSE1, GULP1, GYG2, H2BC8, H4C4, HCN2, HFE, HLA-DMA, HLA-DRA, HLF, HLTF, HNF4A, HROB, HS6ST1, HTR5A,
ID4, IDH2, IDH3G, IFT74, IKBKE, IKZF4, INKA2, ITIH4, KCNJ16, KIFBP, KNOP1, LAMP5, LBR, LDB3, LINC00574, LINC01558, LINC01565, LRP3, LYRM1, MAPKAPK2, MAPKBP1, ME2, MIA2, MIR9-1HG, MMP1,
MUC1, N4BP2L2-IT2, NALF2, NAXD, NENF, NFATC4, NOTCH1, NUP133, NUP62, NUS1P3, OGFRL1, OLFML2B, OXCT1, PIERCE1, PIGB, PIGF, PLSCR1, POLG2, POP4, PPIG, PPIL2, PRCP, PRKACA, PSMD9, PSMG1,
PTPN1, PTPRC, PUF60, PXN, RAC2, RBM12B, RBM48, RECK, RNMT, RPL39L, SATB1, SCAND1, SLC25A16, SLC5A6, SMNDC1, SNHG32, SOX11, SPAG7, STAT5B, TCERG1, TEK, TEX41, TIMM17B, TIPARP, TMCO1,
TMED10, TMEM230, TP53BP1, TWF2, VGLL4, WASF3, XBP1, ZC2HC1C, ZNF10, ZNF593, ZNF783, ZNF79, ZNHIT2, ZNHIT6, ZPBP
